# Fingolimod (hydrochloride)_SNU-423

Organism: Homo sapiens
Source: Harmonizome dataset Tahoe Therapeutics Tahoe 100M Perturbation Atlas
Set type: drug perturbation
Association: gene-drug perturbation associations by differential expression of gene following drug perturbation
Measurement: gene expression by RNA-seq

Fingolimod (hydrochloride) perturbation in SNU-423 cell line (Tahoe Therapeutics)

Increased expression (100):
MYH9, VEGFA, SPARC, HSP90AB1, SPAG9, PDE10A, TRIO, SPTBN1, NDRG1, ADM, MSN, EEF2, NPM1, EEF1A1, SOD2, P4HA1, NAV2, HIVEP2, PCBP2, KCNMA1, GBE1, IGFN1, UBA6, RBPJ, RPS2,
FNIP1, GOLGA4, OPTN, SFTPA2, OGA, APLP2, HELZ, ZNF292, FLNB, USP37, FHIP1A, PLOD2, FNDC3B, FN1, RAB7A, TSC22D2, CDK19, ARRDC3, HUWE1, MXI1, POTEF, RB1CC1, HNRNPC, ATP13A3, USP9X,
DSTN, LAMP2, UGCG, BRD2, PPARD, RPS18, NGLY1, HNRNPA1, KDM3A, CEP250, MATR3, ANLN, PICALM, PGM3, SMG1, ERO1A, RPL3, SNX3, RND3, ERRFI1, KDM2A, NONO, ZHX2, RYBP, CLTC,
SEC24A, ABCA5, AHR, P4HB, TMF1, FAM219A, MORF4L2, SRP54, KTN1, SLC41A2, TRPM7, ARFGEF3, HSPA9, CADM1, PLS3, CKAP5, ASXL1, PABPC1, USP12, NOTCH2, SETD5, FLNA, SLC2A3, CENPF, DENND5A

Decreased expression (100):
- VIM (vimentin)
- GLIS3 (GLIS family zinc finger 3)
- FRMD4A (FERM domain containing 4A)
- DCBLD2 (discoidin, CUB and LCCL domain containing 2)
- IER3 (immediate early response 3)
- TMSB10 (thymosin beta 10)
- EXT1 (exostosin glycosyltransferase 1)
- TPT1 (tumor protein, translationally-controlled 1)
- HLA-B (major histocompatibility complex, class I, B)
- SCD (stearoyl-CoA desaturase)
- BICC1 (BicC family RNA binding protein 1)
- IQCJ-SCHIP1 (IQCJ-SCHIP1 readthrough)
- COL6A3 (collagen type VI alpha 3 chain)
- GAPDH (glyceraldehyde-3-phosphate dehydrogenase)
- HMGA2 (high mobility group AT-hook 2)
- AHNAK (AHNAK nucleoprotein)
- FTL (ferritin light chain)
- IGFBP3 (insulin like growth factor binding protein 3)
- MARCKS (myristoylated alanine rich protein kinase C substrate)
- CD44 (CD44 molecule (IN blood group))
- VCAN (versican)
- RPL35A (ribosomal protein L35a)
- ZMYND8 (zinc finger MYND-type containing 8)
- MT2A (metallothionein 2A)
- RPS24 (ribosomal protein S24)
- PAPPA (pappalysin 1)
- CDH13 (cadherin 13)
- ABCA1 (ATP binding cassette subfamily A member 1)
- RPLP2 (ribosomal protein lateral stalk subunit P2)
- NAV1 (neuron navigator 1)
- RPL23 (ribosomal protein L23)
- ITGA3 (integrin subunit alpha 3)
- IFI16 (interferon gamma inducible protein 16)
- SLC38A1 (solute carrier family 38 member 1)
- HIF1A (hypoxia inducible factor 1 subunit alpha)
- GPC6 (glypican 6)
- RPLP1 (ribosomal protein lateral stalk subunit P1)
- SLC38A2 (solute carrier family 38 member 2)
- IFIT3 (interferon induced protein with tetratricopeptide repeats 3)
- PARP14 (poly(ADP-ribose) polymerase family member 14)
- PTMA (prothymosin alpha)
- ITGA2 (integrin subunit alpha 2)
- THBS1 (thrombospondin 1)
- TFPI (tissue factor pathway inhibitor)
- RRBP1 (ribosome binding protein 1)
- BASP1 (brain abundant membrane attached signal protein 1)
- HSPA5 (heat shock protein family A (Hsp70) member 5)
- RASAL2 (RAS protein activator like 2)
- RPL12 (ribosomal protein L12)
- ZBTB20 (zinc finger and BTB domain containing 20)
- EDIL3 (EGF like and discoidin domains 3)
- TUBB (tubulin beta class I)
- NRP1 (neuropilin 1)
- RPS23 (ribosomal protein S23)
- PTPN12 (protein tyrosine phosphatase non-receptor type 12)
- RPS21 (ribosomal protein S21)
- ENO1 (enolase 1)
- EGR1 (early growth response 1)
- NHS (NHS actin remodeling regulator)
- IFITM3 (interferon induced transmembrane protein 3)
- COL1A1 (collagen type I alpha 1 chain)
- ANXA2 (annexin A2)
- PDE4D (phosphodiesterase 4D)
- IMMP2L (inner mitochondrial membrane peptidase subunit 2)
- EFNA5 (ephrin A5)
- VCL (vinculin)
- RPS8 (ribosomal protein S8)
- NFE2L2 (NFE2 like bZIP transcription factor 2)
- INHBA (inhibin subunit beta A)
- PSD3 (pleckstrin and Sec7 domain containing 3)
- PITPNC1 (phosphatidylinositol transfer protein cytoplasmic 1)
- SVIL (supervillin)
- IFI6 (interferon alpha inducible protein 6)
- RPL36 (ribosomal protein L36)
- TPM4 (tropomyosin 4)
- NAMPT (nicotinamide phosphoribosyltransferase)
- FOXP1 (forkhead box P1)
- PTPRK (protein tyrosine phosphatase receptor type K)
- PALM2AKAP2 (PALM2 and AKAP2 fusion)
- GNAS (GNAS complex locus)
- CLMP (CXADR like cell adhesion molecule)
- KRT19 (keratin 19)
- IL1RAPL1 (interleukin 1 receptor accessory protein like 1)
- CDK6 (cyclin dependent kinase 6)
- ARL4C (ARF like GTPase 4C)
- RNF213 (ring finger protein 213)
- MAML2 (mastermind like transcriptional coactivator 2)
- TENM2 (teneurin transmembrane protein 2)
- KLHL5 (kelch like family member 5)
- TMSB4X (thymosin beta 4 X-linked)
- NT5E (5'-nucleotidase ecto)
- RPL34 (ribosomal protein L34)
- RPL26 (ribosomal protein L26)
- FAM20C (FAM20C golgi associated secretory pathway kinase)
- SEMA3A (semaphorin 3A)
- ATRX (ATRX chromatin remodeler)
- RPS19 (ribosomal protein S19)
- RPL36A (ribosomal protein L36a)
- YWHAB (tyrosine 3-monooxygenase/tryptophan 5-monooxygenase activation protein beta)
- XAF1 (XIAP associated factor 1)
